# CRCGN014_HEPG2_24H:N08

Organism: Homo sapiens
Source: Harmonizome dataset Carcinogenome Chemical Perturbation Carcinogenicity Signatures
Set type: small molecule perturbation
Association: gene-small molecule perturbation associations by differential expression of gene following small molecule perturbation
Measurement: gene expression by L1000 assay

glutaraldehyde 38.8 um perturbation at 24 h in HEPG2 (Carcinogenome)

Increased expression (286):
CDPF1, KLHL21, ABCC5, CHMP6, H2BC12, CARMIL1, STIMATE, TOMM34, ARID5B, H2BC21, TIAM1, SQOR, IER3, INPP1, CXCL2, MAP7, DFFA, MCOLN1, MMP1, GPER1, ADGRE5, MVP, DYNLT3, BZW2, HDGFL3,
TXNL4B, KDM5A, TUBB6, SQSTM1, RELB, ELAC2, BIRC2, CNPY3, E2F2, TIMP2, ADRB2, ALAS1, ST3GAL5, MLLT11, EGF, CDK19, CAB39, FOSL1, ILKAP, CXCR4, ABHD4, TGFBR2, GNAI1, CASP2, CA7,
NUDT9, GADD45A, GATA3, STX1A, IKZF1, TEX10, PPP4R4, AFF4, USP3, FAM32A, PTHLH, PSMD2, HERC6, TRIP4, DNAJB2, PDK4, PPARG, TESK1, NR1H2, IGF1R, TNFRSF10D, ATP6V1D, IDE, H1-2, TAF4B,
H2AC6, CUBN, KCNE1, DHRS9, CFAP45, KDM3A, FOXJ3, TERF2IP, FRS2, PROCR, KCNC4, ANKRD44, WNT16, DNAI1, EFHD2, TRIM13, PPFIBP2, ELF4, TNMD, DNM1L, PUF60, MSRA, OPRD1, DENND1A, NOLC1,
ZFP36, F2RL1, ZBBX, ETS1, STC1, RNF115, TXNRD1, MYH4, TIMM22, HAPLN2, MAST2, MMRN2, RSPH14, ZNF322, CRX, SMAD3, TRIM31, SOCS2, IRF5, KITLG, INSL6, DNAH6, SP140, ALX4, LALBA,
OR5I1, PVALB, CTLA4, TICAM1, VPS37B, ECD, CNTNAP3B, CLXN, ZNF215, DNAH9, IL11, FUT1, EFHC1, PURG, SLC12A1, ABHD6, CCDC28A, NCS1, SNTB2, KCNJ1, MMP27, TCP10L, DRC3, KLRC1, EMX1,
DNAH17, RAB30, EYA4, TRPM3, PSMD1, CEBPZ, AP1G1, MBTD1, BBX, ADAMTS12, UMOD, CPM, DENND5B, TAS2R3, FAM246A, TOR1A, SMARCE1, BTN1A1, ANKRD37, RPS6KA6, SH2D2A, CBR1, TBPL1, ZNF45, TRIB1,
XDH, TREM2, ABCG1, RASGRP3, DYNC2H1, ANXA1, GMIP, STARD8, EIF5A2, TTC12, DNAJC8, MYL4, R3HCC1L, GPC1, HOXC4, CA4, LPXN, MVB12B, DCAF1, FAT1, MYO5A, SEPTIN4, KCNJ3, MKLN1, AGPAT4,
MFNG, CTSL, SHB, SSX5, RPGR, DNAJC17, ABCF1, TNFSF8, IL2, ZNF385D, COLGALT2, IGF2BP3, PRKCQ, KEAP1, GPR63, ASB8, AATF, LTC4S, SCAND1, RNASE7, VPS11, CRYGA, CHRND, NKX2-5, CNTN5,
VPS28, AQP8, FN3K, USP9X, HTR3B, EVL, ORAI2, PRR15L, ADORA3, CDKN1C, FOXC2, BMP3, KCNJ14, SUV39H1, PPARD, RHOG, CCL14, KCNK1, CFAP46, MTNR1B, SIGLEC7, PARP8, IFT56, PRDM10, ABL2,
ZFAND3, P2RY10, A4GNT, EMCN, GABRB2, SMIM40, IKBKE, BLNK, IL4, GSK3B, LINC02854, RALB, GPN2, CLCNKB, LRRC49, COL4A6, YPEL5, MMP10, EAPP, IQSEC3, RNF7, SPATA17, CNKSR3, CD244, DCAF16,
MMAB, IL4R, CHD9NB, LILRB5, CRY2, SKAP1, DNAI2, PRAMEF10, PPFIA2, TH, MBNL1

Decreased expression (163):
DNAJA3, ADI1, GALE, HMGCS1, SLC7A5, PYCR1, CHMP4B, ISOC1, IARS2, FDFT1, TCTN1, PLEKHJ1, TRIB3, B4GAT1, PCNA, IDH1, ZDHHC6, SLC5A6, PPP2R3C, DECR1, PSRC1, GAA, KLHDC2, PECR, HMGCR,
NIPSNAP1, THAP11, NT5DC2, FADS2, TIMM9, MSMO1, SH3D19, PGM1, SOAT2, PCBD1, HSD17B11, RPS4Y1, CDK1, PKIG, DCK, PAM16, CCNA2, NNT, PROS1, C2CD5, STK25, ALDOC, PHGDH, DHCR7, RPS5,
MYBL2, HADH, HMG20B, LDHD, AURKB, MAPKAPK5, CCDC86, LBR, BUB1B, AKR7A2, ITFG1, CARHSP1, CYP51A1, MVD, MTA1, MECR, HACD1, CASP8AP2, FKBP3, PMVK, TMEM186, ECH1, ABCB6, ERO1A, NTHL1,
NFKBIA, DENND4B, PSME2, YIF1A, GCDH, PYGL, SLC2A6, G3BP1, CDK4, PUS1, CD320, SLC37A4, DDIT4, PCCB, CLIC4, LYPLA1, BNIP3, BLMH, RSU1, PEX10, CCNB1, EPB41L2, NUP85, IDI1, AACS,
MRPS2, USP6NL, WASHC4, MTHFD1, DHCR24, RNF130, INTS3, NISCH, CENPA, PDZD2, TM7SF2, KCTD3, VKORC1, TCFL5, EXTL2, NDUFB1, SLC25A1, TOP2A, STMN1, DERA, NCAPG2, TTC13, MYL9, ALG6, GNAS,
DTYMK, MRPS16, PMS1, SLC29A2, SREBF2, TSPAN4, INSIG1, PNPLA3, AMDHD2, GPAA1, PIGF, NSDHL, PXMP2, GCSH, SIAH2, GINS1, CDC7, NDUFS7, OVOL2, QTRT1, PSME1, UNG, COG2, DVL1, LRRC20,
ARL6IP4, PIEZO1, RPA3, CNN3, NUCB2, LOC102724560, TMEM97, SLC39A4, NHP2, NHLRC2, ACAA1, ERBB2, CEBPA
